# SGK3 knockdown 96h A375

Organism: Homo sapiens
Source: Enrichr library L1000 Kinase and GPCR Perturbations
Set type: genes differentially expressed after knockdown, knockout, mutation or overexpression of the named gene
Resource: https://clue.io/

Up-regulated or higher (300):
ABCC9, ACTL7B, ADAM20, ADAMTS3, ADAMTS6, ADARB2, ADGRG6, ADRA1A, AKAP12, AKAP4, AKAP8, ALPG, AMPD2, ANKH, ANKMY1, APOBEC3F, ARFGEF2, ARPC2, ARSD, ASIC1, ATP6V1F, ATP8B1, ATP8B3, ATXN7L3B, B4GALT7,
BBIP1, BBS9, BBX, BRS3, BTK, C1QTNF1, C2CD3, C3orf36, CANT1, CCDC28A, CCDC87, CCDC92, CD84, CDC40, CDH2, CDH7, CEP76, CGRRF1, CHRNA4, CHRNB2, CLCN4, CLCN5, CLCN7, CLSTN2, CNGA3,
CNNM2, CPLANE2, CPVL, CRH, CRIP1, CRNN, CRYBG2, CSN1S1, CST4, CT62, CTSE, CYLC1, CYLC2, CYP19A1, DAPP1, DHDDS, DIAPH3, DLEC1, DOCK6, DOP1A, DYNC2I1, EFCAB6, EGF, EGR1, EIF3A,
ENTREP2, EPM2AIP1, ERCC4, ETF1, EXOSC2, FAM106A, FAM66D, FBXW10B, FBXW12, FEM1C, FGF22, FGFR4, FRS3, FYN, GATA2, GDAP1, GFPT1, GHR, GNAO1, GNPDA1, GNPTAB, GP6, GPR45, GPX5, GRN,
HCN2, HECW1, HKDC1, HLA-E, HNF1A, HOXB5, HOXC6, HTR1E, IDS, IFNA14, IFNA21, IFNA6, IL10, ILRUN, IMPACT, INPP5D, INPP5F, INTS14, ITSN2, KCNA4, KCNE2, KCNG1, KCNJ14, KCNMB4, KCTD17,
KDM5A, KDSR, KIAA1654, KIF25-AS1, KIR2DL1, KIR3DL1, KLHL28, LCOR, LDHAL6B, LINC00597, LOC100130741, LOC644450, LOC646934, LOC79999, LPAL2, LRRC31, MAP4K3, MAPK11, MAPK13, MAPK4, MAPK8IP3, MARK3, MC3R, MED27, MEOX2,
MFAP3L, MGAT3, MKRN3, MVB12B, MYF5, N4BP1, NAG18, NAV3, NCALD, NCDN, NDUFB8, NEUROG2, NGB, NIPSNAP2, NOS2, NOS3, NPY4R, NXT1, OR7C1, ORC3, OSBPL10, OSM, PARP11, PCDH12, PCDHA2,
PCDHGA11, PCMTD2, PDE6B, PENK, PHF7, PIK3R4, PLA2R1, PLCB3, PLCH1, PLSCR2, PMS2P5, PNN, PODNL1, POGLUT2, POGZ, POLR1B, POU2F2, PPP1R37, PRAMEF12, PRDM8, PRDX6, PRKAR1B, PRPS1L1, PSMD9, PSORS1C1,
PVT1, RAB40A, RALGPS2, RANBP17, RAPGEF3, RARRES1, RECQL5, RGS3, RIF1, RIMS2, RNF17, RPL13, RPL26L1, RPL5, RPS17, RPS23, RS1, RSU1, RUFY3, S1PR2, SCUBE3, SEC31B, SEMA6A, SHCBP1L, SIRAL2,
SLC12A4, SLC22A3, SLC25A17, SLC25A31, SLC2A4, SLC30A5, SLC9A7, SLCO1C1, SMC6, SNAPC3, SNHG32, SPEF1, SPSB1, SS18, SSBP1, ST3GAL4, STK10, STN1, SUGP1, SWAP70, SYNGR3, SYNJ2, TAF2, TAF4, TAOK1,
TBX19, TBXT, TCEAL1, TEK, TEX13A, TIAM1, TMED7, TMEM131, TMEM161A, TMEM212, TMPRSS5, TMSB4Y, TMT1A, TNK2, TNP2, TRBV10-2, TRIP12, TRPC2, TRPV5, TSHB, TSPAN8, TTI2, UBQLN3, UBQLN4, UBXN1,
UNC5C, UQCRH, USP29, UTY, VOPP1, VPS11, VPS37B, WNT16, XKR8, ZBTB40, ZC3H7B, ZFP64, ZFR2, ZFYVE26, ZMAT3, ZNF133, ZNF160, ZNF205-AS1, ZNF274, ZNF277, ZNF287, ZNF44, ZNF492, ZNF721, ZNF75D

Down-regulated or lower (300):
A1CF, ABCC8, ABHD3, ACTG2, ADAM9, ADCY8, ADH5, AGAP1, AGAP2, AGMAT, AIDA, ALDH1B1, ALOX12B, AMDHD2, AMIGO2, ANKRD2, AP1G1, ARFRP1, ARMCX4, ASAP3, ASF1B, ASIP, ATAD5, B9D1, BAIAP2,
BMP3, BPI, BPNT2, BSG, BTN2A3P, BUB1, C1orf56, C1QL1, CA2, CACTIN, CAMK2A, CAMK2N1, CARHSP1, CCDC70, CCDC82, CCNE1, CCNF, CCR3, CCR8, CD9, CDC20, CDK2, CDK3, CEBPB, CELA3A,
CENPO, CEP41, CHAT, CIAO2B, CLCC1, CLDN9, CLEC1A, CNOT1, COQ8B, COX11, CPA1, CPE, CRABP1, CRHR2, CRTC1, CST8, CTSF, CXCR5, CYP2U1, CYTH1, DCAF16, DDR2, DDX28, DDX6, DGKQ,
DHX57, DIAPH1, DISC1, DLX4, DNAAF8, DRD4, DYNLT3, ECH1, EFNA2, EIF2B4, EIF4G2, ELF1, EPOR, EPRS1, ERAP1, ERCC6L, EXOG, F13A1, F3, FAAP100, FEM1B, FEN1, FGD1, FKRP, FOXJ3,
FOXN1, FTCD, FXYD6, GDF9, GEMIN7, GGCX, GJA1, GLCE, GLMN, GMEB1, GNA11, GNMT, GOLGA1, GP5, GPC4, GPNMB, GPR12, GTPBP2, GUCA2B, GYPE, HACD1, HCRTR1, HDAC11, HDAC6, HDGF,
HIPK3, HNRNPU, HOXB9, HYDIN, IGF2-AS, IHH, IKZF4, IPO9, JMJD4, KAT2B, KCNA10, KCNA2, KCNA3, KCNC2, KIDINS220, KIF11, KIF18A, KIF1C, KLRD1, KMT5A, KPLCE, KRT37, KRT76, LAMTOR5, LINC01587,
LMO3, LOC100129648, LOC100131825, LOC400084, LPCAT3, LRP6, MAN2C1, MAPK6, MBD4, MCM10, MCPH1, MFAP3, MGAM, MIS12, MMP25, MOCOS, MPDZ, MSH6, MST1R, MSX2, MT1X, MTERF4, MTHFR, MYL3, MYOD1,
NCBP1, NEB, NKX2-5, NOL3, NOP10, NR2F6, NRF1, NSD3, NUP88, OR10C1, OR7A10, ORMDL2, OTOF, OTUD7B, PAICS, PANX1, PATZ1, PAX9, PAXBP1, PCSK6, PDCL, PHF2, PIGN, PKP3, PLA2G15,
PLEKHA1, PLEKHA5, PLEKHH3, PLEKHM1, POLG, PPIEL, PPP2R5A, PPP5C, PPT2, PRDM5, PRKACA, PSMC3, PTPN11, PTPRH, PUF60, PYCR1, PYY2, RAD51AP1, RCAN2, REG1CP, RFC1, RFTN1, RFWD3, RGS19, RPL3L,
RPS2, RPUSD2, RRM2, RTN2, RXRB, SACK1E, SCLY, SCN4A, SEMA4G, SERPINA7, SGCG, SH3BP1, SHB, SHLD2, SIGLEC8, SLC14A2, SLC17A5, SLC22A6, SLC25A20, SLC28A1, SLC29A3, SLC7A9, SMG7, SMURF2, SMYD5,
SNTB2, SNX17, SPINT1, SPN, SPON2, SSTR5, ST6GAL1, STUB1, SYT11, TADA2A, TBC1D13, TCL1B, TEX13B, TLCD3A, TMEM158, TMEM176B, TMEM209, TMEM238L, TMSB10, TNFRSF10C, TNFRSF10D, TNFRSF25, TRD, TRIM2, TRIP11,
TRIP13, TSPY1, TUBG2, UCP3, VDAC1, VDAC3, WASHC5, WDR44, WDR55, XIST, XK, XRCC1, XYLB, YJU2B, YME1L1, ZBTB7B, ZBTB7C, ZFPL1, ZNF14, ZNF3, ZNF34, ZNF613, ZNF639, ZSWIM1, ZWILCH
